Set: CPC013 HEPG2 6H-BRD-K45818044-10.0
Species: Homo sapiens
Database: Enrichr library LINCS L1000 Chem Pert
Set type: genes differentially expressed after treatment with a drug or compound
Resource: https://clue.io/

Up-regulated or higher (45):
PLXNA1, DSP, IDH2, GREM2, C5, TIPARP, HOXB8, CLN3, ASPM, NXT1, ELK4, APOC4, CDHR1, BAHD1, CASKIN2, EBP, ERLIN1, CHRDL1, FAM13B, DSG2, PTK2B, AICDA, ADH5, ARHGAP35, FNDC3A,
CLPX, NUP62, ACTL6B, RBM15B, ART1, ZNF287, CST6, LOXL1, CCN2, NPRL2, WIPI1, NAXD, ANKRD12, ARAP2, PYGL, CD81, AKR1C1, ARID1A, EP300, SYK

Down-regulated or lower (29):
- ADCY1 (adenylate cyclase 1)
- DRAM1 (DNA damage regulated autophagy modulator 1)
- GCLC (glutamate-cysteine ligase catalytic subunit)
- COPZ1 (coat protein complex I subunit zeta 1)
- PAGR1 (PAXIP1 associated glutamate rich protein 1)
- CCKBR (cholecystokinin B receptor)
- MTCL1 (microtubule crosslinking factor 1)
- CEP104 (centrosomal protein 104)
- AHCYL2 (adenosylhomocysteinase like 2)
- PRPF18 (pre-mRNA processing factor 18)
- ASS1 (argininosuccinate synthase 1)
- CYLD (CYLD lysine 63 deubiquitinase)
- BDH2 (3-hydroxybutyrate dehydrogenase 2)
- IGF2BP2 (insulin like growth factor 2 mRNA binding protein 2)
- IDH3G (isocitrate dehydrogenase (NAD(+)) 3 non-catalytic subunit gamma)
- EED (embryonic ectoderm development)
- ZNF10 (zinc finger protein 10)
- ALDH3A2 (aldehyde dehydrogenase 3 family member A2)
- HMOX1 (heme oxygenase 1)
- ARFGAP1 (ARF GTPase activating protein 1)
- COPZ2 (coat protein complex I subunit zeta 2)
- INTS9 (integrator complex subunit 9)
- STX4 (syntaxin 4)
- CCL18 (C-C motif chemokine ligand 18)
- ALDH7A1 (aldehyde dehydrogenase 7 family member A1)
- ALPK1 (alpha kinase 1)
- HUS1 (HUS1 checkpoint clamp component)
- IQGAP1 (IQ motif containing GTPase activating protein 1)
- ATP2A3 (ATPase sarcoplasmic/endoplasmic reticulum Ca2+ transporting 3)
